Organism: Homo sapiens
Source: Harmonizome dataset NIBR DRUG-seq U2OS MoA Box Gene Expression Profiles
Set type: drug perturbation
Association: gene-drug perturbation associations by differential expression of gene following drug perturbation
Measurement: gene expression by RNA-seq

Increased expression (1):
- RPL22 (ribosomal protein L22)

Gene list: BE-07-XF09_0.01uM
Dose=0.01uM, Neurotensin(8-13), Neurotensin Agonists targeting SORT1, NTSR2 (Novartis, 5311318)
Link: https://pubchem.ncbi.nlm.nih.gov/compound/5311318
